Organism: Homo sapiens
Source: Harmonizome dataset NIBR DRUG-seq U2OS MoA Box Gene Expression Profiles
Set type: drug perturbation
Association: gene-drug perturbation associations by differential expression of gene following drug perturbation
Measurement: gene expression by RNA-seq

Increased expression (9):
LDHB, UBA52, UBD, ENAM, ANAPC16, RPL27A, UQCRFS1, CRYAB, RPS16

Decreased expression (3):
ACOT9 ING4 TRAF3IP2

Gene list: OE-04-VO07_0.01uM
Dose=0.01uM, 2-(4-isopropylphenyl)-7-methoxy-1-(2-methoxyethyl)-5-((2-(methylsulfinyl)pyridin-3-yl)methyl)-4-(trifluoromethyl)-1H-benzo[d]imidazole, Calcium-Sensing Receptor (CaSR) Antagonists targeting CASR (Novartis, 24753707)
Link: https://pubchem.ncbi.nlm.nih.gov/compound/24753707
